Doxycycline (monohydrate)_A549
Homo sapiens, Harmonizome dataset Tahoe Therapeutics Tahoe 100M Perturbation Atlas

Doxycycline (monohydrate) perturbation in A549 cell line (Tahoe Therapeutics)

Set type: drug perturbation
Association: gene-drug perturbation associations by differential expression of gene following drug perturbation
Measurement: gene expression by RNA-seq

Increased expression (100):
- ARHGAP26 (Rho GTPase activating protein 26)
- SMAD3 (SMAD family member 3)
- NBAS (NBAS subunit of NRZ tethering complex)
- NRIP1 (nuclear receptor interacting protein 1)
- IMMP2L (inner mitochondrial membrane peptidase subunit 2)
- TXNRD1 (thioredoxin reductase 1)
- SPAG9 (sperm associated antigen 9)
- PTPRJ (protein tyrosine phosphatase receptor type J)
- HELZ (helicase with zinc finger)
- ADAM17 (ADAM metallopeptidase domain 17)
- ECT2 (epithelial cell transforming 2)
- USP3 (ubiquitin specific peptidase 3)
- NAV2 (neuron navigator 2)
- ABTB2 (ankyrin repeat and BTB domain containing 2)
- OLA1 (Obg like ATPase 1)
- FNDC3B (fibronectin type III domain containing 3B)
- WDR43 (WD repeat domain 43)
- ANKRD11 (ankyrin repeat domain 11)
- DGKD (diacylglycerol kinase delta)
- NUP58 (nucleoporin 58)
- USP9X (ubiquitin specific peptidase 9 X-linked)
- PTK2 (protein tyrosine kinase 2)
- UBR5 (ubiquitin protein ligase E3 component n-recognin 5)
- TRIO (trio Rho guanine nucleotide exchange factor)
- GBE1 (1,4-alpha-glucan branching enzyme 1)
- CA8 (carbonic anhydrase 8 (inactive))
- ADAM9 (ADAM metallopeptidase domain 9)
- AGFG1 (ArfGAP with FG repeats 1)
- KDM6A (lysine demethylase 6A)
- RNF145 (ring finger protein 145)
- NAMPT (nicotinamide phosphoribosyltransferase)
- ARL5B (ARF like GTPase 5B)
- HIF1A (hypoxia inducible factor 1 subunit alpha)
- ATP13A3 (ATPase 13A3)
- GLS2 (glutaminase 2)
- RB1CC1 (RB1 inducible coiled-coil 1)
- CMIP (c-Maf inducing protein)
- WAC (WW domain containing adaptor with coiled-coil)
- UBA2 (ubiquitin like modifier activating enzyme 2)
- CCNL1 (cyclin L1)
- TRPM7 (transient receptor potential cation channel subfamily M member 7)
- RBPJ (recombination signal binding protein for immunoglobulin kappa J region)
- SMYD3 (SET and MYND domain containing 3)
- DENND4A (DENN domain containing 4A)
- DHX15 (DEAH-box helicase 15)
- CRIM1 (cysteine rich transmembrane BMP regulator 1)
- ACTR3 (actin related protein 3)
- QKI (QKI, KH domain containing RNA binding)
- BTAF1 (B-TFIID TATA-box binding protein associated factor 1)
- NCKAP1 (NCK associated protein 1)
- FGD6 (FYVE, RhoGEF and PH domain containing 6)
- LRPPRC (leucine rich pentatricopeptide repeat containing)
- PUM2 (pumilio RNA binding family member 2)
- TPD52 (tumor protein D52)
- ZFAND6 (zinc finger AN1-type containing 6)
- KDM3A (lysine demethylase 3A)
- RASA2 (RAS p21 protein activator 2)
- UBA6 (ubiquitin like modifier activating enzyme 6)
- ASPM (assembly factor for spindle microtubules)
- MYH9 (myosin heavy chain 9)
- HERC1 (HECT and RLD domain containing E3 ubiquitin protein ligase family member 1)
- SPTBN1 (spectrin beta, non-erythrocytic 1)
- PRKDC (protein kinase, DNA-activated, catalytic subunit)
- CYP24A1 (cytochrome P450 family 24 subfamily A member 1)
- CEP192 (centrosomal protein 192)
- MON2 (MON2 regulator of endosome-to-Golgi trafficking)
- AKT3 (AKT serine/threonine kinase 3)
- MED13L (mediator complex subunit 13L)
- DENND1A (DENN domain containing 1A)
- ASCC3 (activating signal cointegrator 1 complex subunit 3)
- B4GALT5 (beta-1,4-galactosyltransferase 5)
- PPP1R15B (protein phosphatase 1 regulatory subunit 15B)
- DSCAM (DS cell adhesion molecule)
- SLC4A7 (solute carrier family 4 member 7)
- ROBO1 (roundabout guidance receptor 1)
- GOLGA4 (golgin A4)
- FXR1 (FMR1 autosomal homolog 1)
- TFG (trafficking from ER to golgi regulator)
- CASC3 (CASC3 exon junction complex subunit)
- ZEB1 (zinc finger E-box binding homeobox 1)
- PICALM (phosphatidylinositol binding clathrin assembly protein)
- ACSL3 (acyl-CoA synthetase long chain family member 3)
- SIN3A (SIN3 transcription regulator family member A)
- TNPO1 (transportin 1)
- PSME4 (proteasome activator subunit 4)
- ZFAND3 (zinc finger AN1-type containing 3)
- KMT2E (lysine methyltransferase 2E (inactive))
- PDE8A (phosphodiesterase 8A)
- RBMS3 (RNA binding motif single stranded interacting protein 3)
- SLC25A26 (solute carrier family 25 member 26)
- VPS13A (vacuolar protein sorting 13 homolog A)
- EIF4G2 (eukaryotic translation initiation factor 4 gamma 2)
- MSI2 (musashi RNA binding protein 2)
- MYO1B (myosin IB)
- AGAP1 (ArfGAP with GTPase domain, ankyrin repeat and PH domain 1)
- SP3 (Sp3 transcription factor)
- MSN (moesin)
- PRELID2 (PRELI domain containing 2)
- TOP2B (DNA topoisomerase II beta)
- ALDH1A1 (aldehyde dehydrogenase 1 family member A1)

Decreased expression (100):
- AKAP12 (A-kinase anchoring protein 12)
- TMSB10 (thymosin beta 10)
- IGFBP3 (insulin like growth factor binding protein 3)
- MT2A (metallothionein 2A)
- PDE4D (phosphodiesterase 4D)
- VIM (vimentin)
- FTL (ferritin light chain)
- RPS19 (ribosomal protein S19)
- GAPDH (glyceraldehyde-3-phosphate dehydrogenase)
- NDRG1 (N-myc downstream regulated 1)
- ANXA2 (annexin A2)
- EFNA5 (ephrin A5)
- RPS6 (ribosomal protein S6)
- PHLDB2 (pleckstrin homology like domain family B member 2)
- RPLP1 (ribosomal protein lateral stalk subunit P1)
- EIF1 (eukaryotic translation initiation factor 1)
- BASP1 (brain abundant membrane attached signal protein 1)
- IGFBP4 (insulin like growth factor binding protein 4)
- ACTG1 (actin gamma 1)
- STC1 (stanniocalcin 1)
- PTMA (prothymosin alpha)
- RPS16 (ribosomal protein S16)
- MT1X (metallothionein 1X)
- ATP1B1 (ATPase Na+/K+ transporting subunit beta 1)
- CD55 (CD55 molecule (Cromer blood group))
- TPT1 (tumor protein, translationally-controlled 1)
- RPL26 (ribosomal protein L26)
- S100A6 (S100 calcium binding protein A6)
- RPL37A (ribosomal protein L37a)
- PAPPA (pappalysin 1)
- RPL19 (ribosomal protein L19)
- EGFR (epidermal growth factor receptor)
- RPL12 (ribosomal protein L12)
- RPS3 (ribosomal protein S3)
- PITPNC1 (phosphatidylinositol transfer protein cytoplasmic 1)
- RPL23 (ribosomal protein L23)
- SERPINE1 (serpin family E member 1)
- ITGA2 (integrin subunit alpha 2)
- RPL35A (ribosomal protein L35a)
- RPS8 (ribosomal protein S8)
- TM4SF1 (transmembrane 4 L six family member 1)
- RPS12 (ribosomal protein S12)
- MYO1E (myosin IE)
- RNF213 (ring finger protein 213)
- DOCK5 (dedicator of cytokinesis 5)
- AHNAK (AHNAK nucleoprotein)
- CA12 (carbonic anhydrase 12)
- RPS27A (ribosomal protein S27a)
- RPLP2 (ribosomal protein lateral stalk subunit P2)
- RPL31 (ribosomal protein L31)
- GRB10 (growth factor receptor bound protein 10)
- RPL13A (ribosomal protein L13a)
- RACK1 (receptor for activated C kinase 1)
- LDHA (lactate dehydrogenase A)
- VCL (vinculin)
- RPS24 (ribosomal protein S24)
- EHBP1 (EH domain binding protein 1)
- ALCAM (activated leukocyte cell adhesion molecule)
- THSD4 (thrombospondin type 1 domain containing 4)
- KRT81 (keratin 81)
- RPS17 (ribosomal protein S17)
- PRKCA (protein kinase C alpha)
- RPL18 (ribosomal protein L18)
- BTG1 (BTG anti-proliferation factor 1)
- LOXL2 (lysyl oxidase like 2)
- RPS13 (ribosomal protein S13)
- AUTS2 (activator of transcription and developmental regulator AUTS2)
- RRBP1 (ribosome binding protein 1)
- RPL7A (ribosomal protein L7a)
- EXT1 (exostosin glycosyltransferase 1)
- IFI6 (interferon alpha inducible protein 6)
- DUSP16 (dual specificity phosphatase 16)
- RPLP0 (ribosomal protein lateral stalk subunit P0)
- RPL28 (ribosomal protein L28)
- RPL34 (ribosomal protein L34)
- H1-0 (H1.0 linker histone)
- EGR1 (early growth response 1)
- EPAS1 (endothelial PAS domain protein 1)
- ERRFI1 (ERBB receptor feedback inhibitor 1)
- ST6GAL2 (ST6 beta-galactoside alpha-2,6-sialyltransferase 2)
- KLF6 (KLF transcription factor 6)
- AHNAK2 (AHNAK nucleoprotein 2)
- LMNA (lamin A/C)
- HMGA2 (high mobility group AT-hook 2)
- RIGI (RNA sensor RIG-I)
- TANC2 (tetratricopeptide repeat, ankyrin repeat and coiled-coil containing 2)
- RPL36A (ribosomal protein L36a)
- RPL30 (ribosomal protein L30)
- ZSWIM6 (zinc finger SWIM-type containing 6)
- RPS14 (ribosomal protein S14)
- AKR1C2 (aldo-keto reductase family 1 member C2)
- RPL9 (ribosomal protein L9)
- LRRFIP1 (LRR binding FLII interacting protein 1)
- PARP14 (poly(ADP-ribose) polymerase family member 14)
- RPS29 (ribosomal protein S29)
- ANXA4 (annexin A4)
- ARL4C (ARF like GTPase 4C)
- PTGS2 (prostaglandin-endoperoxide synthase 2)
- SLC38A1 (solute carrier family 38 member 1)
- KANK1 (KN motif and ankyrin repeat domains 1)
